Gene set: Midac Neurodevelopmental Neurite Outgrowth GSE131060 1
Species: Mus musculus
Database: Enrichr library RNAseq Automatic GEO Signatures Mouse
Study: GSE131060
Set type: genes differentially expressed between conditions of a GEO RNA-seq study

Up-regulated or higher (250):
2610005L07Rik, 6820431F20Rik, Ablim1, Abr, Acaa2, Acsf2, Adgre5, Adprh, Adrb3, Aebp2, Afap1, Ahnak, Ahnak2, AI464131, Aldh1l1, Amotl2, Ankrd10, Aoah, Aox3, App, Aqp3, Arhgef18, Arvcf, Atg14, Atp2a3,
B4galnt3, BC067074, Bglap3, Birc7, Brca2, Brme1, C130074G19Rik, Cacna1a, Cadm4, Calcoco2, Caps2, Card10, Ccl25, Ccn2, Cd109, Cd84, Cdh1, Celsr1, Cerk, Chst3, Ckb, Ckmt1, Cnot1, Colgalt1, Cpe,
Cpxm1, Crip1, Csnk1e, Cstb, Cth, Ctsc, Cyp1a1, Cyp2s1, Ddhd2, Dennd1b, Dennd2b, Dio3, Dnmt3l, Dusp1, Dusp14, Echdc2, Eeig1, Eif2s3y, Ell3, Emp2, Epb41l1, Epha4, Ephx2, Eps8, Eps8l2,
Exph5, Fabp3, Fads6, Fam25a, Fam43a, Fcgrt, Fig4, Flnb, Fzd10, G430049J08Rik, Gabarapl2, Gas6, Gm13230, Gm14391, Gm17132, GM20388, Gm21769, Gm42927, Gm5784, Gm6483, Gpnmb, Gpt2, Gramd4, Grin1, Grtp1,
H4c9, Haus8, Hk1, Hmga2, Icam1, Igsf3, Inpp5d, Irak2, Itga3, Itgav, Itpkb, Itpr3, Jakmip1, Kdelr3, Khdc3, Kif5a, Klhl22, Krt18, Krt8, Kyat1, Lama3, Lama5, Lamb2, Lamc2, Lamp1,
Liph, Lmna, Lmo7, Lpar1, Lpl, Lrp1, Mal, Map10, Map1lc3b, Map2k6, Map3k5, Map6, Mdk, Med12l, Mfge8, Mgat3, Mme, Psap, Myo1a, Myo1c, Myof, Naalad2, Nav1, Nckap1l, Nedd4l,
Nes, Nid1, Nod2, Nol4l, Notch1, Npr3, Oas1a, Pabir2, Palm3, Patl2, Pde1b, Pde8a, Pdp2, Pdpn, Pfkfb2, Phlda2, Phyh, Pign, Pkn1, Pla1a, Plekhb2, Plekhg1, Plekhg5, Plekhh1, Plekhm3,
Plet1, Plin3, Plk2, Plod1, Pmel, Pou2f3, Ppp1r14d, Pramel30, Pramel6, Pros1, Psg16, Ptges, Tns1, Rab11fip1, Rab11fip5, Rab3il1, Rab4a, Rap1gap, Reg2, Rex2, Rgs3, Rnd3, Rnf19b, Rnf213, Scube3,
Sdc4, Sema3b, Sema5a, Sema6c, Spic, Serping1, Sfrp1, Sgk3, Sipa1l2, Skida1, Slc12a4, Slc1a1, Slc39a4, Slc4a11, Slc4a8, Slc51a, Slc7a2, Smarca2, Sparc, Spint1, Spry2, Sptbn2, Styxl2, Sugp2, Susd2,
Sycp1, Syde2, Tbc1d9, Tcl1, Tes, Tgm1, Tln1, Tmem231, Tmem72, Lcp1, Ttn, Tuft1, Uap1l1, Ubr4, Upp1, Vegfa, Wwc2, Ypel2, Zbtb10, Zfp268, Zfp600, Zfp961, Zfp980, Zfp981, Zfp985

Down-regulated or lower (250):
Rps6ka2, Adk, GM9864, Slco5a1, Hormad1, Lipa, Tro, Mmp16, Krt42, Mns1, Epb41l3, Zic5, Tmem40, Apba2, Atp6-ps, Tmem237, Adgra3, Gtpbp10, Lin28b, Notum, H2-T5, Sgce, Ptbp2, Hr, Smo,
Stc2, Mycn, Zfp521, Pop1, Tek, Ccdc141, Lrrc15, Gls, Armh4, Ttc21b, Heph, Pla2g4a, Slc12a8, Rmc1, Socs3, Agtpbp1, Chd3, Hikeshi, Basp1, Mthfd2l, Tasor2, Rcor2, C1galt1, Gclm, Dnajc3,
Nrp2, St3gal3, H2ac25, Plch1, Sdc1, Prrg4, Mest, Spats2l, Echdc1, Nmral1, Noct, Prag1, Gstp2, Bex1, Selenoi, Crabp1, Cdk6, Enah, Hibadh, Zic3, Ccdc136, Msc, Cpsf4l, Gpc3, Cyp7b1,
Tex19.1, Narf, Pcyox1, P4ha1, Lrig3, Fat2, Zfp365, Uchl1, Pfkl, Ccdc107, Zic2, Pnma5, Lars2, Pgm2, Pnpt1, Uhrf2, Gmps, Eif1ax, Rragb, Crispld1, Prdm5, Tdrd12, Top2b, Zdhhc13, Slc2a3,
Dner, Septin1, Tspan6, Sulf1, Timcc, Ltbp4, Evc2, Nxt2, Peg10, Tfap2c, Pimreg, Crlf3, Gstp1, H2bc26, Nmnat2, Ivns1abp, Dzip1, Loxl4, Gadd45a, Gdpd3, Klhl13, Stk26, Sub1, Slc16a3, H2-M5,
Lemd2, Trpa1, Rhobtb3, Slc38a6, Scn3a, Pcyt1b, Tmem47, Nudt5, Fmo1, Phf10, Rab3gap1, Cdh2, Pgrmc1, Fabp5, Col18a1, Maoa, H3f4, Eno1, Bend3, Ccdc85a, Map3k20, Pclaf, Rims1, H1f4, Cdk2ap1,
Ctsz, Slc37a1, Crtac1, Soat1, Sanbr, Nkx1-2, Schip1, Myo5a, Pcsk9, Abcg2, Bbx, BC064078, Rps6ka6, Lrig1, Vim, Gpc1, Itga9, Ccnd1, Btg3, Gli1, Slc29a1, Mid1ip1, Fam169a, Abtb3, Atp8b2,
Prxl2a, Slc25a12, Nrcam, Dppa3, Kif5c, Manba, H2bc27, Map2, Hook1, Cldn12, Septin6, Gabarapl1, Casd1, Igfbp3, Bex4, Stmn2, Hhip, Tnfrsf19, Creb5, Slc38a1, D630039A03Rik, Col11a1, Sgip1, Atp2b4, Sohlh2,
Id4, St8sia6, Cecr2, Ccne1, Wdr35, Slc16a1, Lhpp, Raet1e, Acacb, Emb, Grcc10, H2bc18, Eda2r, Rnf17, Zfp266, Gja1, Phf6, Bmerb1, Ldha, Pitrm1, Xlr3a, Xk, Ugt8a, Pirt, Slain1,
Sfi1, Pls3, Dpy19l1, Myo6, Pde3b, Ntn1, Ankrd35, Dnah8, Ugdh, Tex13b, Foxn4, Tcaf1, Hmgb3, Enc1, Evc, Ncam1, Nxf3, Oat, Pdzd4, Sfmbt2, Utrn, Nup62cl, Sec14l1, Stard4, Fermt1
